CPC014 HT29 6H-BRD-K70161581-10.0
Homo sapiens, Enrichr library LINCS L1000 Chem Pert

Set type: genes differentially expressed after treatment with a drug or compound
Resource: https://clue.io/

Up-regulated or higher (92):
ABHD2, ACTL7A, ADH5, AKR1C2, ALDH3B1, ANGPT2, ARHGAP19, ARHGAP22, ARRB2, ATP5F1C, ATXN7L1, BIRC2, BRD3OS, BSPRY, C5, CAPN10, CASP10, CCDC144A, CCL25, CD74, CDHR1, CHAF1B, CHMP1B, CNTN1, COPS7A,
CRISP3, CRY2, CSHL1, DICER1, DNAH17, EDA2R, ENSA, EPAS1, EPN2, EZH1, FBL, FZD1, GAS2, GHR, GNAS, GUF1, HNF4G, HNRNPH2, HSP90B1, HSPH1, IGHM, JPT2, KLHL21, MAPKAPK5-AS1, MELK,
MNAT1, MYO1F, NKAPD1, NPEPL1, NREP, PHGDH, PKLR, PKP3, PLS1, PLXNA1, PMAIP1, POLG2, REEP4, REG1CP, RFPL2, RGS5, RHOV, RPA1, RPA2, RPL18, RREB1, RRP1B, SH3BP5, SIKE1, SIRT3,
SLC22A1, SLC3A2, SOX11, SPINK2, SSTR3, STIMATE, TANK, TLCD3A, TMEM258, TSPOAP1, UTP25, VAV3, VIPAS39, VWA7, YJU2, ZC3H7B, ZNF586

Down-regulated or lower (41):
AHCYL2, ATP2B1, B4GALT7, COPZ1, CTSE, DAXX, DTNA, FKBP4, FOXM1, G6PC2, GJB3, HAVCR1, HNF4A, HNRNPF, HUS1, IRF5, ITCH, JADE2, KAT8, L1CAM, LHCGR, LINC00115, MMP1, NFIB, NPM1,
NRP1, NUDT7, OXCT1, PMVK, PPP6R1, PRPF4, RAP2A, RASGRP2, SKIC2, SMNDC1, SPAG7, TMCO1, TMEM63A, ULK2, ZSCAN18, ZSCAN2
